Set: Pmp22 KO mouse GSE1947 sample 944
Species: Mus musculus
Database: Enrichr library Gene Perturbations from GEO
Study: GSE1947
Set type: genes differentially expressed after knockdown, knockout, mutation or overexpression of the named gene
Resource: http://www.ncbi.nlm.nih.gov/geo/

Up-regulated or higher (304):
9530068E07Rik Abracl Acta2 Actg1 Actr3 Adh5 Ahcyl1 Aimp1 Akirin2 Akr1a1 Akr1b8 Anapc5 Anln Anp32b Anxa1 Anxa2 Anxa5 Apoe Arf1 Arf4 Arl6ip5 Arpc1a Atad1 Atp5c1-ps Atp5f1a
Atp6v1c1 Aurkb Bmi1 Brox Bzw2 Cadm1 Calm1 Calm4 Calr Calu Capn7 Capza1 Capza2 Cbfb Ccdc50 Ccnd1 Ccnd3 Cct3 Cct4 Cct7 Cct8 Cd164 Cd63 Cdc42 Cdc42se1
Cdk1 Cdk4 Cetn3 Chtop Chuk Clk1 Cmpk1 Cnpy2 Cog6 Col3a1 Copb1 Coro1c Csde1 Csrp1 Csrp2 Ctnnb1 Ctps1 Ctsl Cul1 Cul4a D8Ertd67e Dct Dcun1d5 Ddit4 Ddx39b
Dek Dlk1 Dnaja1 Dnttip2 Dr1 Dusp16 Ect2 Eef1a1 Eef2 Egr2 Eid1 Eif1b Eif2s3x Eif3c Eif3j1 Eif4a3 Eif5 Elovl5 Emp1 Ephb3 Erbb3 Ezh2 Fam120a Fam76b Fermt2
Fkbp1a Ftl1-ps2 Fyn Fyttd1 Gdi2 Glo1 Cycs Gm10845 Gm11847 Gm15772 GM20253 GM20341 Gm5643 Gnai3 Gnb2 Gng10 Gnl3 Gtf2b Gtf2h1 Gtf2i Gtpbp4 H1f2 H2az1 H3f3b Hif1a
Hint1 Hmgb1 Hmgb3 Hmgn1 Hmgn2-ps1 Hnrnph1 Hnrnpll Hnrnpm Hsp90aa1 Hsp90ab1 Hspa5 Hspa9 Id2 Il10rb Immp1l Impdh2 Ipo5 Itch Itgb1 Itm2b Jpt1 Kctd10 Kif23 Krt1 Krt10
Krtap3-3 Lama4 Laptm4a Laptm4b Lats2 Ldha Leprot Lgals1 Lims1 Litaf LOC100044627 Lpar1 Lpcat1 Lum Mad2l1 Marcks Mcam Mesd Mfsd1 Mob1a Mocs2 Morf4l2 Mrfap1 Mrps33 Psap Mtch1
Nap1l1 Ndfip1 Ndufa9 Ndufv1 Nfe2l2 Nrep Omt2b Ostc P2rx4 Pcna Pcyox1 Pdha1 Pdia3 Pfn1 Pgk1 Phldb2 Pip4p2 Plk2 Plp2 Pls3 Pnrc2 Polr2m Postn Ppic Ppp1cc
Ppp3r1 Prdx4 Prdx6 Pkd2 Prnp Prpf6 Prss12 Psat1 Psma3 Psmb3 Psmb7 Psmc2 Psmc6 Psmd6 Pter Ptp4a1 Ptp4a2 Ptprs Qars1 Rab18 Rab31 Rabggtb Rac1 Rack1 Ran
Rars1 Rbbp7 Rbm3 Reln Rhou Rnf103 Rpl10 Rpl18 Rpl3 Rpl39 Rpl6 Rpl7a Rps11 Rps15a Rps2 Rps27a Rps27l Rps3 Rps3a1 S100a10 S100a14 Sae1 Sat1 Sec11a Sec13
Sec24c Selenos Selenot Septin7 Sfr1 Sh3gl3 Slc35b1 Slc35b2 Slc44a1 Slc72a1 Smc2 Smc4 Smndc1 Smu1 Snu13 Snx4 Sox2 Sparc Spata13 Sppl3 Sptssa Srp9 Srsf2 Ss18 Stx12
Sumo1 Sumo3 Tagln2 Tardbp Tcf12 Timm8a1 Timp2 Tmem123 Tmem165 Tmem45a Tmod3 Tmx1 Top2a Tpm4 Tra2b Tsnax Tsx Ugdh Usp1 Vbp1 Vmp1 Vps26a Wdr82 Yipf5 Zfand5
Zfand6 Zfp281 Zranb2

Down-regulated or lower (296):
Uqcr10, Tent5c, Rps26, Ndufa7, Limch1, Ppia, Ndufa3, Mbp, Ndufb7, Tuba1a, S100b, Phf7, Kdelr1, Pnkd, Pla2g12a, Fut8, Ddx6, Prkacb, Gabarap, Higd2a, Tnnc2, Rab6a, Chd4, Clic4, Ldlr,
Manf, Ogn, Hbb-b1, Plac9, Jund, Son, Fcgrt, Gsk3a, Snrp1c-ps2, Wdfy2, Tmem119, Stt3b, Acly, Atraid, Gas5, Scarb1, Tff3, Gpr137b-ps, Il16, Uqcrc2, Arl3, Gfi1, S100a11, Reep5, Rpl13,
Pcm1, Ddhd1, Hmgcr, Mylpf, Hspb2, Cnn1, Kcna1, Fv4, Tkt, Chp1, Npc2, Epn1, Osbpl5, Ndufv2, Sqle, Smdt1, Gpr37l1, Stmp1, Dynlrb1, Col1a1, Epb41l2, Efnb1, Cox6a1, Lmo4, Ap2s1,
Acta1, Eif1, Prkcd, 6430706D22Rik, Myl12b, Acat2, Fam171a1, Cdkn2d, Retreg1, Tmem176b, Itpkb, Glod4, Cd9, Fads1, Mir686, Slc25a1, Hba-a2, Scd2, H3c14, Pomc, Alox12e, Hcfc1r1, H2bc4, U2af2, Tmem134,
Mt2, Cltc, Serpinc1, Pgrmc1, Pea15a, Hras, Rnpepl1, Ccl4, Ndfip2, Gpat4, Alad, Col6a3, Prx, Slc25a20, Scd1, Pgm2, Hba-a1, Wnk1, Rbx1, Mprip, Gm2a, Ostf1, Ndufb3, Sncg, Sirt2,
Atp1b3, Cpd, Nes, Hbb-b2, Sbf2, Kcne1, Atox1, B2m, Cuedc2, Gna15, Mpdz, Tmed10, Colq, Cyp51, Zmynd11, Ndufc1, Uqcrq, Aldob, Il2rg, Slc41a1, Il27ra, Nap1l4, Gnai2, Elovl1, Cd24a,
Wdr83os, Ackr4, Hsd17b7, Rtn4, LOC674800, Col6a2, Rps28, Ap4s1, Fdps, Rs1, Mlec, Snhg6, Nsdhl, Map3k2, Mmp14, Cd59a, Ndufa13, Arfgap3, Idi1, Dynll1, Slc25a39, BC026585, Abcd3, Timm17a, Art3,
Ndrg1, Myh9, Erbb4, Eef1a2, Stat5b, Col6a1, Crip2, Rsad2, Med27, Gm10709, Tg, Cdkn1a, Msmo1, Ahcy, Dcn, Zc3h11a, Cpeb2, Tradd, AW121686, Svil, Dhcr24, Rai2, Rps13, Slc3a2, Tpm3,
Lpl, BC004004, Zfr, Fth1, Rrbp1, Efhd1, Gm14743, Rpl34, Tnfaip8l1, Atf4, Cavin3, Pabpc1, Oga, Emp2, Gaa, Ptov1, Ubc, Esrrb, Myef2, Ebp, Cers2, Comt, Rap1gds1, Npepl1, Myadm,
Lss, Fdft1, St6gal1, Pmp22, Hacd3, Arpc2, Rab11b, Nacc2, Ckb, Cdkn1c, Prss29, Mapk8ip1, Dppa3, Eno1b, Hmgcs1, Ptpre, Vav2, Col13a1, Sprr1b, Alas2, Serpinh1, Tmem259, Igf2bp2, Galnt6, Pla2g7,
Acaa1a, Dock9, Mpz, Nab1, Ank, Col4a1, Gdf5, Fasn, Rpl23a, Mxd4, Ndufa5, Emid1, Degs1, Strn4, Itm2a, Laptm5, Cdca7, Traf2, Rpl19, Pdgfa, Smarcc1, Pcyt2, Myl1, Kcnk1, Gm11353,
Rnasek, Unc119b, Myl9, Pdcd5, Peg3, Rpl37, Pdrg1, Bcar1, Hba-ps3, Ca3, Arxes2, Zfp94, Sptlc2, Zdhhc9, Nucb1, Lamp1, Hsd17b12, Ube2m, Elovl6, Nisch, Ets1
